Organism: Homo sapiens
Source: Harmonizome dataset CMAP Signatures of Differentially Expressed Genes for Small Molecules
Set type: small molecule perturbation
Association: gene-small molecule associations by differential expression of gene following small molecule perturbation
Measurement: gene expression by microarray

Increased expression (99):
ADAM8, ADM, AK1, ANGPTL4, ANKZF1, BBIP1, BCKDHA, BHLHE40, BNIP3L, CADM3, CBX5, CCNG2, CD83, CITED2, CLEC2B, COIL, CORO1B, CPE, CPOX, CXCR4, DDIT4, DEPP1, DLX2, DUSP1, EFNA3,
EGLN1, EPHB3, FAM13A, FAM162A, FBXO42, FH, FKBP8, FOXD1, FZD8, GLP1R, GLRX, GOLGA1, GRB10, HILPDA, HLA-C, HTR3A, IGKV1D-13, INSIG2, ITPR1, ITSN1, JMJD6, KCNK1, KCNN1, KDM3A, KLF4,
KRT85, LENEP, MAFF, MAPK3, MXI1, MZF1, NCKIPSD, NDRG1, NOL3, NTRK3, P4HA2, PC, PCGF1, PDCD4, PDK1, PEX1, PFKFB3, PFKFB4, PIDD1, PLAGL1, PLIN2, PLOD2, PNRC1, PPARD, PPFIA4,
PTX3, RGP1, RPL13P5, RPS6KA6, RUNDC3A, SEC24A, SERPINB3, SLC9A5, SPAG4, SSTR4, STC1, STC2, TAF9B, TCF3, TRIM29, UBE2O, VEGFA, VPS13D, WSB1, ZBTB1, ZMYM2, ZNF219, ZNF395, ZNF609

Decreased expression (100):
- IFIT2 (interferon induced protein with tetratricopeptide repeats 2)
- RNF220 (ring finger protein 220)
- RFTN1 (raftlin, lipid raft linker 1)
- ADRB2 (adrenoceptor beta 2)
- IL4R (interleukin 4 receptor)
- FRMD1 (FERM domain containing 1)
- SLC20A1 (solute carrier family 20 member 1)
- ZNF232 (zinc finger protein 232)
- HPSE (heparanase)
- PCDHA5 (protocadherin alpha 5)
- RRS1 (regulator of ribosome synthesis 1)
- PCYOX1L (prenylcysteine oxidase 1 like)
- PICK1 (protein interacting with PRKCA 1)
- PCDHA9 (protocadherin alpha 9)
- RRP1 (ribosomal RNA processing 1)
- SLC25A28 (solute carrier family 25 member 28)
- TPSG1 (tryptase gamma 1)
- SHPK (sedoheptulokinase)
- HAO2 (hydroxyacid oxidase 2)
- CEP131 (centrosomal protein 131)
- CLDN17 (claudin 17)
- CHRNB2 (cholinergic receptor nicotinic beta 2 subunit)
- NPY6RP (neuropeptide Y receptor Y6, pseudogene)
- ZNF134 (zinc finger protein 134)
- EPS8L3 (EPS8 signaling adaptor L3)
- MSL1 (MSL complex subunit 1)
- HOXA9 (homeobox A9)
- PPRC1 (PPARG related coactivator 1)
- CCNP (cyclin P)
- SEMA4A (semaphorin 4A)
- PGC (progastricsin)
- GYPC (glycophorin C (Gerbich blood group))
- CLUHP3 (CLUH pseudogene 3)
- SNAPC4 (small nuclear RNA activating complex polypeptide 4)
- PLAU (plasminogen activator, urokinase)
- BCL7A (BAF chromatin remodeling complex subunit BCL7A)
- SMUG1 (single-strand-selective monofunctional uracil-DNA glycosylase 1)
- RPRM (reprimo, TP53 dependent G2 arrest mediator homolog)
- MEIS3P1 (Meis homeobox 3 pseudogene 1)
- IL36RN (interleukin 36 receptor antagonist)
- LYPD3 (LY6/PLAUR domain containing 3)
- FKBPL (FKBP prolyl isomerase like)
- FOXC1 (forkhead box C1)
- PALB2 (partner and localizer of BRCA2)
- VASH2 (vasohibin 2)
- NR3C2 (nuclear receptor subfamily 3 group C member 2)
- INPP5F (inositol polyphosphate-5-phosphatase F)
- BDH1 (3-hydroxybutyrate dehydrogenase 1)
- COA7 (cytochrome c oxidase assembly factor 7)
- BRME1 (break repair meiotic recombinase recruitment factor 1)
- DLK2 (delta like non-canonical Notch ligand 2)
- CLCF1 (cardiotrophin like cytokine factor 1)
- ZBTB24 (zinc finger and BTB domain containing 24)
- ASB13 (ankyrin repeat and SOCS box containing 13)
- KRI1 (KRI1 homolog)
- DNAAF2 (dynein axonemal assembly factor 2)
- TMEM177 (transmembrane protein 177)
- MIR22HG (MIR22 host gene)
- STN1 (STN1 subunit of CST complex)
- PYCR3 (pyrroline-5-carboxylate reductase 3)
- TTC4 (tetratricopeptide repeat domain 4)
- RCL1 (RNA terminal phosphate cyclase like 1)
- ACTR8 (actin related protein 8)
- EXOC3 (exocyst complex component 3)
- EN2 (engrailed homeobox 2)
- AHSP (alpha hemoglobin stabilizing protein)
- DKK1 (dickkopf Wnt signaling pathway inhibitor 1)
- PCOTH (prostate and testis expressed opposite C1QTNF9B and MIPEP)
- PHC1 (polyhomeotic homolog 1)
- NDST2 (N-deacetylase and N-sulfotransferase 2)
- TNS4 (tensin 4)
- G0S2 (G0/G1 switch 2)
- PAX6 (paired box 6)
- ELAVL4 (ELAV like RNA binding protein 4)
- AP4M1 (adaptor related protein complex 4 subunit mu 1)
- FTO (FTO alpha-ketoglutarate dependent dioxygenase)
- MRNIP (MRN complex interacting protein)
- AXIN1 (axin 1)
- CA7 (carbonic anhydrase 7)
- PPAN (peter pan homolog)
- UBIAD1 (UbiA prenyltransferase domain containing 1)
- POMT2 (protein O-mannosyltransferase 2)
- IFIT1 (interferon induced protein with tetratricopeptide repeats 1)
- NVL (nuclear VCP like)
- QTRT1 (queuine tRNA-ribosyltransferase catalytic subunit 1)
- GSTCD (glutathione S-transferase C-terminal domain containing)
- C6orf47 (chromosome 6 open reading frame 47)
- RNASEL (ribonuclease L)
- P2RX1 (purinergic receptor P2X 1)
- HERC1 (HECT and RLD domain containing E3 ubiquitin protein ligase family member 1)
- CISH (cytokine inducible SH2 containing protein)
- MAP3K14 (mitogen-activated protein kinase kinase kinase 14)
- NNAT (neuronatin)
- RPUSD2 (RNA pseudouridine synthase domain containing 2)
- FJX1 (four-jointed box kinase 1)
- JMJD4 (jumonji domain containing 4)
- CTSE (cathepsin E)
- PADI2 (peptidyl arginine deiminase 2)
- PTCD1 (pentatricopeptide repeat domain 1)
- SPRY1 (sprouty RTK signaling antagonist 1)

Gene set: dimethyloxalylglycine-584
